# METTL6

Organism: Homo sapiens
Source: CM4AI KOLF21J CRISPRi Gene Perturbation Atlas, Harmonizome

Up-regulated genes (238):
ABCC4, ABLIM3, ACKR1, ADGRV1, ADISSP, AKR1C1, ALDH8A1, AMDHD1, ANGPTL5, ANGPTL8, ANKK1, ANKRD18A, ANKRD40CL, ANKRD60, AOC1, APOBEC3H, APOD, AQP6, ARHGEF18, ARPP21, ASIC3, ASTL, ATP1A3, BBX, BMP3,
C1orf146, C1orf232, C2CD2L, C2CD4D, C2orf66, C6orf163, C8orf33, CACNG3, CAPN14, CAPSL, CCDC38, CCL27, CCR3, CCR4, CD109, CD53, CDH19, CES3, CFAP206, CFP, CHI3L2, CITED1, CLDN16, COMMD3, CTSL,
CTSS, CYB5R4, CYP2A6, DECR1, DEFB136, DIRAS3, DLK2, DMTN, DPYSL4, EAF2, ECHDC3, EEF1AKMT2, EFCAB3, ELOVL6, EMCN, EPX, EXOC3L4, FAAP24, FBXO40, FBXO47, FLVCR2, FRG2C, GABRA4, GARIN6, GJB3,
GJB5, GNA14, GNRHR, GOLGA6L10, GPR33, GPR85, GSC2, GSR, GUCY2F, GYG1, HBA2, HBQ1, HES4, HLA-DPA1, HLA-DRB5, HORMAD1, IGFN1, IL17REL, ILKAP, INCA1, ITGAL, KCNA2, KCNJ11, KCTD15, KIAA0408,
KIAA1328, KLF9, KRT83, KRTAP11-1, KRTAP4-1, LAMC2, LEP, LGALS2, LHB, LORICRIN, LRRC10B, LRRC66, LRRC74B, LRRN2, LTF, LTN1, MAB21L1, MAG, MAGEA2, MAN2B2, MAN2C1, MAS1, MB, MB21D2, MEIG1,
METTL13, MINAR1, MISP, MLEC, MMP3, MRRF, MTF1, MUCL1, MYBL1, NCKAP1L, NCR3, NR4A2, NRROS, NT5DC4, OCM2, OCSTAMP, OR2AG1, ORM1, P2RX3, PABPC1L2B, PADI4, PAX8, PCDHA13, PCDHAC2, PGAM4,
PHOX2A, PLA2G2A, PLA2G5, PLAAT2, PLB1, PLXNA4, PMCH, PNMA8B, PPP1R3A, PRAP1, PRB4, PRH2, PROP1, PRR29, PRSS51, PSCA, PTGS2, PTX3, PXT1, QRSL1, RASGRF1, RDH16, RDX, RFPL2, RGSL1,
RHBDL3, RNASEL, RNF224, ROPN1L, RP1L1, RTF1, S100A1, SCOC, SEC63, SENP6, SGCA, SLAMF1, SLC10A5, SLC25A30, SLC46A2, SLC9A3, SLX1A, SMCO3, SNAI2, SP6, SPCS3, SPMIP8, SRMS, SSB, ST8SIA4,
STAB1, STARD6, STMN4, TAS2R46, TCAF2, TCEA3, TCN1, TEKT5, TEKTL1, TEX46, TF, TIMP4, TLDC2, TMEM151A, TMEM184A, TMEM229A, TMEM31, TMEM89, TMEM98, TNFSF15, TOB2, TRIM50, TRPA1, TRPC5OS, TRPV2,
UAP1, UBXN10, UQCR11, UTS2B, VSNL1, WNT3A, ZAP70, ZC3H11B, ZFTA, ZNF469, ZNF703, ZNF705B, ZNF92
